Organism: Homo sapiens
Source: Enrichr library LINCS L1000 Chem Pert
Set type: genes differentially expressed after treatment with a drug or compound
Resource: https://clue.io/

Up-regulated or higher (120):
- SORBS3 (sorbin and SH3 domain containing 3)
- RAD50 (RAD50 double strand break repair protein)
- DCAF10 (DDB1 and CUL4 associated factor 10)
- TMEM230 (transmembrane protein 230)
- TRAPPC3 (trafficking protein particle complex subunit 3)
- AMIGO2 (adhesion molecule with Ig like domain 2)
- HLA-DRA (major histocompatibility complex, class II, DR alpha)
- APEX1 (apurinic/apyrimidinic endodeoxyribonuclease 1)
- NOTCH1 (notch receptor 1)
- IGHM (immunoglobulin heavy constant mu)
- CLEC4A (C-type lectin domain family 4 member A)
- ADD3 (adducin 3)
- CCL25 (C-C motif chemokine ligand 25)
- EI24 (EI24 autophagy associated transmembrane protein)
- SDHAF3 (succinate dehydrogenase complex assembly factor 3)
- DDX18 (DEAD-box helicase 18)
- CFH (complement factor H)
- LAP3 (leucine aminopeptidase 3)
- ITCH (itchy E3 ubiquitin protein ligase)
- CDHR1 (cadherin related family member 1)
- JUN (Jun proto-oncogene, AP-1 transcription factor subunit)
- SNCA (synuclein alpha)
- SLC27A3 (solute carrier family 27 member 3)
- CDC20 (cell division cycle 20)
- CACNA1D (calcium voltage-gated channel subunit alpha1 D)
- CTSB (cathepsin B)
- MAPRE3 (microtubule associated protein RP/EB family member 3)
- GHR (growth hormone receptor)
- ABI2 (abl interactor 2)
- AMACR (alpha-methylacyl-CoA racemase)
- GPD2 (glycerol-3-phosphate dehydrogenase 2)
- ASRGL1 (asparaginase and isoaspartyl peptidase 1)
- TRAP1 (TNF receptor associated protein 1)
- ERLIN1 (ER lipid raft associated 1)
- PPARG (peroxisome proliferator activated receptor gamma)
- ACSF2 (acyl-CoA synthetase family member 2)
- GAPDH (glyceraldehyde-3-phosphate dehydrogenase)
- NVL (nuclear VCP like)
- COL4A3 (collagen type IV alpha 3 chain)
- PTK2B (protein tyrosine kinase 2 beta)
- PLCE1 (phospholipase C epsilon 1)
- ASCL3 (achaete-scute family bHLH transcription factor 3)
- UBQLN2 (ubiquilin 2)
- DLGAP4 (DLG associated protein 4)
- PROS1 (protein S)
- ANK1 (ankyrin 1)
- HNF4G (hepatocyte nuclear factor 4 gamma)
- EZH1 (enhancer of zeste 1 polycomb repressive complex 2 subunit)
- C5 (complement C5)
- APMAP (adipocyte plasma membrane associated protein)
- AQP7 (aquaporin 7)
- DBP (D-box binding PAR bZIP transcription factor)
- BHLHE40 (basic helix-loop-helix family member e40)
- PACSIN3 (protein kinase C and casein kinase substrate in neurons 3)
- DPM2 (dolichyl-phosphate mannosyltransferase subunit 2, regulatory)
- LMO4 (LIM domain only 4)
- HERC5 (HECT and RLD domain containing E3 ubiquitin protein ligase 5)
- DRD2 (dopamine receptor D2)
- COMMD8 (COMM domain containing 8)
- GREM2 (gremlin 2, DAN family BMP antagonist)
- GRID2 (glutamate ionotropic receptor delta type subunit 2)
- APOE (apolipoprotein E)
- CBFA2T2 (CBFA2/RUNX1 partner transcriptional co-repressor 2)
- MAIP1 (matrix AAA peptidase interacting protein 1)
- ARID4B (AT-rich interaction domain 4B)
- DTL (denticleless E3 ubiquitin protein ligase adapter)
- ZSCAN5A (zinc finger and SCAN domain containing 5A)
- ADGRE5 (adhesion G protein-coupled receptor E5)
- GTSE1 (G2 and S-phase expressed 1)
- FBXL6 (F-box and leucine rich repeat protein 6)
- DDX31 (DEAD-box helicase 31)
- CACYBP (calcyclin binding protein)
- ETV2 (ETS variant transcription factor 2)
- GTF2H3 (general transcription factor IIH subunit 3)
- USP14 (ubiquitin specific peptidase 14)
- DYNC1LI2 (dynein cytoplasmic 1 light intermediate chain 2)
- CARD10 (caspase recruitment domain family member 10)
- FOXI1 (forkhead box I1)
- CROCC (ciliary rootlet coiled-coil, rootletin)
- CDC42EP4 (CDC42 effector protein 4)
- AKR1C2 (aldo-keto reductase family 1 member C2)
- FOXC2 (forkhead box C2)
- GUCY1B1 (guanylate cyclase 1 soluble subunit beta 1)
- C2CD5 (C2 calcium dependent domain containing 5)
- DUSP22 (dual specificity phosphatase 22)
- ADH5 (alcohol dehydrogenase 5 (class III), chi polypeptide)
- CDH3 (cadherin 3)
- SLC25A13 (solute carrier family 25 member 13)
- CDC14B (cell division cycle 14B)
- CHN2 (chimerin 2)
- MPC2 (mitochondrial pyruvate carrier 2)
- CAV2 (caveolin 2)
- APOC1 (apolipoprotein C1)
- IPO7 (importin 7)
- CPD (carboxypeptidase D)
- COL8A2 (collagen type VIII alpha 2 chain)
- KANSL1L (KAT8 regulatory NSL complex subunit 1 like)
- TMEM106C (transmembrane protein 106C)
- HSD17B11 (hydroxysteroid 17-beta dehydrogenase 11)
- DNMT3L (DNA methyltransferase 3 like)
- TAF1A (TATA-box binding protein associated factor, RNA polymerase I subunit A)
- CRY2 (cryptochrome circadian regulator 2)
- SMC1A (structural maintenance of chromosomes 1A)
- ADCYAP1 (adenylate cyclase activating polypeptide 1)
- C2orf68 (chromosome 2 open reading frame 68)
- ADCY2 (adenylate cyclase 2)
- CCDC92 (coiled-coil domain containing 92)
- CA12 (carbonic anhydrase 12)
- MVB12B (multivesicular body subunit 12B)
- TRIM13 (tripartite motif containing 13)
- CBLL1 (Cbl proto-oncogene like 1)
- CRYGB (crystallin gamma B)
- HCRTR2 (hypocretin receptor 2)
- PNP (purine nucleoside phosphorylase)
- BCAT2 (branched chain amino acid transaminase 2)
- FERMT2 (FERM domain containing kindlin 2)
- ENPP1 (ectonucleotide pyrophosphatase/phosphodiesterase 1)
- EPN2 (epsin 2)
- APBB2 (amyloid beta precursor protein binding family B member 2)
- NAXD (NAD(P)HX dehydratase)

Down-regulated or lower (165):
ABHD2, ACOT13, ACTA1, ACTB, ACTR3, ACTR5, ADAM3A, ADAM5, ADCK2, ADCY1, ADGRA2, ADGRE3, ADH5, ALAD, ALOX12, ALOX12B, AMD1, AMH, ANKHD1, ANKLE2, ANKRD12, ANKRD27, ANO10, ANXA3, AP4S1,
APAF1, APP, APPBP2, ARAP3, ARFGEF2, ARHGAP26, ARHGDIB, ARL1, ARMC8, ARSB, ASB1, ASGR1, ASNS, ASTN1, ATP5MJ, ATP6AP2, ATP6V1D, ATP8B2, ATP8B4, BABAM2, BACH1, BAD, BBS4, BCAR3, BCL6,
BCL7A, BTN3A1, C2CD2, C7, CADM4, CD47, CD6, CD84, CD86, CDC14A, CDC16, CDC42EP3, CDH18, CDK10, CDKL5, CENPA, CEP57, CES3, CHRNA4, CLDN11, CLDN9, CLSTN1, CNOT4, COA1, COL4A6,
COL5A1, COX5B, COX6A1, CYP2C9, DAXX, DBN1, DCAKD, DEGS1, DLX4, DNAJC1, DSCC1, DUSP3, DUSP4, ECEL1, EED, EGFR, EIF4G1, ELMO1, FERMT2, FGF18, FLJ11292, FNBP1, FOLH1, FRAT1, FRAT2,
FUBP1, FUS, FUT2, FXYD3, GABBR1, GABRA5, GABRG2, GAS7, GATA3, GDF2, GFI1B, GK, GMIP, GML, GNAS, GNB3, GP9, GPATCH3, GPLD1, GPM6A, GPR25, GPX7, GRK3, GTF2A1, GUCA2B,
GUCY1A2, H2AC4, H2AC6, H2AC8, H2AZ2, H2BC5, H2BC9, HNRNPC, HPCA, HROB, HYOU1, IKBKE, IL1B, JMJD6, KCNH4, KIFBP, LAGE3, LBP, LSR, MYL9, NENF, OXCT1, PAFAH1B3, PEX11A, PRUNE1,
PSME2, PTPN21, PTPRC, RABEPK, RPN1, SACK1E, STAT5B, TFDP1, TGFBR2, TIMM17B, TIMM9, TOR1A, TRAM2, ZC2HC1C, ZNF821

Set: CPC006 MCF7 24H-niguldipine hydrochloride-10.0
